Organism: Homo sapiens
Source: Harmonizome dataset Tahoe Therapeutics Tahoe 100M Perturbation Atlas
Set type: drug perturbation
Association: gene-drug perturbation associations by differential expression of gene following drug perturbation
Measurement: gene expression by RNA-seq

Increased expression (100):
LMO7, EZR, SPTBN1, MACC1, DSCAM, FOS, MYO1E, TPT1, ANXA2, SQSTM1, HSPA5, HSP90B1, SEC31A, IRF1, NDRG1, EXT1, ATP1B1, YWHAZ, EGR1, DNAJC3, ZNF292, JUN, EIF1, GOLGB1, CANX,
EGLN3, CCNL1, NAMPT, RAB7A, CALU, EPS8, PPP1R15A, EEF2, SPAG9, TNFRSF10B, ERN1, RRBP1, P4HA1, TJP1, ERRFI1, PABPC1, PDXDC1, ARIH1, SLC2A1, AHI1, B2M, MYH9, STAT1, RAB11FIP1, EFNB2,
PHACTR4, VMP1, FTH1, DUSP10, AHNAK, MGAT5, HSP90AB1, ZSWIM6, UBR2, SFTPA2, BCLAF1, FOSB, UBC, DSPP, ITPKC, MKI67, HLA-B, AREG, TOP2A, BHLHE40, GNPDA1, PDIA3, BAIAP2L1, CXCL8, CTNNB1,
ANXA1, PPP1CB, CDHR2, HM13, ARL6IP1, HDLBP, ARF4, TTC3, UBR1, TM9SF2, ASH1L, MCL1, RND3, PTMA, AKAP13, ZC3HAV1, GOLGA4, RAB1A, COPA, PHF3, DDIT3, MORF4L2, CTNNA1, RABGEF1, HLA-E

Decreased expression (100):
- SNTB1 (syntrophin beta 1)
- RNF43 (ring finger protein 43)
- NCKAP5 (NCK associated protein 5)
- CHST11 (carbohydrate sulfotransferase 11)
- NRIP1 (nuclear receptor interacting protein 1)
- HCN1 (hyperpolarization activated cyclic nucleotide gated potassium channel 1)
- MAN1A1 (mannosidase alpha class 1A member 1)
- LRCH1 (leucine rich repeats and calponin homology domain containing 1)
- DDX17 (DEAD-box helicase 17)
- ARHGAP26 (Rho GTPase activating protein 26)
- STS (steroid sulfatase)
- C6orf132 (chromosome 6 open reading frame 132)
- SYNE2 (spectrin repeat containing nuclear envelope protein 2)
- PLCB1 (phospholipase C beta 1)
- PRSS3 (serine protease 3)
- RABGAP1L (RAB GTPase activating protein 1 like)
- DGKH (diacylglycerol kinase eta)
- FOXP1 (forkhead box P1)
- ATP10B (ATPase phospholipid transporting 10B (putative))
- B4GALT5 (beta-1,4-galactosyltransferase 5)
- MAP2K6 (mitogen-activated protein kinase kinase 6)
- SSH2 (slingshot protein phosphatase 2)
- RUNX1 (RUNX family transcription factor 1)
- ETV6 (ETS variant transcription factor 6)
- PTGR1 (prostaglandin reductase 1)
- SPRED1 (sprouty related EVH1 domain containing 1)
- NAALADL2 (N-acetylated alpha-linked acidic dipeptidase like 2)
- ABCA1 (ATP binding cassette subfamily A member 1)
- RGS6 (regulator of G protein signaling 6)
- UBAC2 (UBA domain containing 2)
- BICRAL (BICRA like chromatin remodeling complex associated protein)
- EPSTI1 (epithelial stromal interaction 1)
- XAF1 (XIAP associated factor 1)
- TC2N (tandem C2 domains, nuclear)
- EPB41L1 (erythrocyte membrane protein band 4.1 like 1)
- SPATS2L (spermatogenesis associated serine rich 2 like)
- NCOA2 (nuclear receptor coactivator 2)
- NFAT5 (nuclear factor of activated T cells 5)
- MAP3K1 (mitogen-activated protein kinase kinase kinase 1)
- ANXA4 (annexin A4)
- ARHGAP32 (Rho GTPase activating protein 32)
- TRERF1 (transcriptional regulating factor 1)
- ACSL3 (acyl-CoA synthetase long chain family member 3)
- H1-0 (H1.0 linker histone)
- STEAP2 (STEAP2 metalloreductase)
- CAMK2D (calcium/calmodulin dependent protein kinase II delta)
- IFI6 (interferon alpha inducible protein 6)
- PLEKHA5 (pleckstrin homology domain containing A5)
- ZFAND3 (zinc finger AN1-type containing 3)
- ABCC3 (ATP binding cassette subfamily C member 3)
- MICU2 (mitochondrial calcium uptake 2)
- ITGA1 (integrin subunit alpha 1)
- PRKCA (protein kinase C alpha)
- PTBP3 (polypyrimidine tract binding protein 3)
- PTK2 (protein tyrosine kinase 2)
- USP54 (ubiquitin specific peptidase 54)
- PCED1B (PC-esterase domain containing 1B)
- UTRN (utrophin)
- TSHZ2 (teashirt zinc finger homeobox 2)
- MSI2 (musashi RNA binding protein 2)
- LCN2 (lipocalin 2)
- FMN1 (formin 1)
- FHIT (fragile histidine triad diadenosine triphosphatase)
- TRIO (trio Rho guanine nucleotide exchange factor)
- GTF2IRD1 (GTF2I repeat domain containing 1)
- CATSPERB (catsper channel auxiliary subunit beta)
- B3GALT5 (beta-1,3-galactosyltransferase 5)
- CLYBL (citramalyl-CoA lyase)
- RNF149 (ring finger protein 149)
- ZNFX1 (zinc finger NFX1-type containing 1)
- KIAA1217 (KIAA1217)
- ZBTB20 (zinc finger and BTB domain containing 20)
- IFI27 (interferon alpha inducible protein 27)
- HIF1A (hypoxia inducible factor 1 subunit alpha)
- INPP4B (inositol polyphosphate-4-phosphatase type II B)
- ZNRF3 (zinc and ring finger 3)
- MEF2A (myocyte enhancer factor 2A)
- SPATA6L (spermatogenesis associated 6 like)
- AGR2 (anterior gradient 2, protein disulphide isomerase family member)
- GMDS (GDP-mannose 4,6-dehydratase)
- SLC2A12 (solute carrier family 2 member 12)
- RAPGEF5 (Rap guanine nucleotide exchange factor 5)
- MAML2 (mastermind like transcriptional coactivator 2)
- PRELID2 (PRELI domain containing 2)
- TBPL1 (TATA-box binding protein like 1)
- LPP (LIM domain containing preferred translocation partner in lipoma)
- RABGAP1 (RAB GTPase activating protein 1)
- TNFSF10 (TNF superfamily member 10)
- LLGL2 (LLGL scribble cell polarity complex component 2)
- PARP4 (poly(ADP-ribose) polymerase family member 4)
- CERS6 (ceramide synthase 6)
- CDC42BPA (CDC42 binding protein kinase alpha)
- ESRP1 (epithelial splicing regulatory protein 1)
- GLCE (glucuronic acid epimerase)
- CTBP2 (C-terminal binding protein 2)
- MT2A (metallothionein 2A)
- ARHGAP12 (Rho GTPase activating protein 12)
- CPEB4 (cytoplasmic polyadenylation element binding protein 4)
- SAMD12 (sterile alpha motif domain containing 12)
- RPL7L1 (ribosomal protein L7 like 1)

Gene list: Tirabrutinib (hydrochloride)_COLO 205
Tirabrutinib (hydrochloride) perturbation in COLO 205 cell line (Tahoe Therapeutics)
